# BRD-K70618663

Organism: Homo sapiens
Source: Harmonizome dataset LINCS L1000 CMAP Chemical Perturbation Consensus Signatures
Set type: small molecule perturbation
Association: gene-small molecule associations by differential expression of gene following small molecule perturbation
Measurement: gene expression by L1000 assay

Increased expression (429):
S1PR2, ICAM4, TMCO1, NIPAL3, PYCR1, EMC1, MGAT5, HBQ1, ARHGAP22, TSPO2, TIMM22, SLC7A2, GYPE, AKAP4, LAMP3, BMP6, KSR1, CRYBB3, SAA3P, PRAMEF10, CNTN2, VCX2, LIM2, CACNA2D2, ACSF2,
SSTR5, EMP2, PAX1, KLHL1, GRIA4, MTMR10, TNPO1, FNDC8, MYH4, ESM1, ADRB1, JAG2, WSCD1, FGF18, FAT2, CHIA, CHRNA4, SLC22A17, AHSP, CADM4, TEX13A, UBA7, OTUD7B, VWA1, FGF17,
SLC18A3, HIGD1B, TFDP2, MMRN2, KCNS3, DCAF4, EFS, PECR, KEL, PDE1B, ZNF385D, IRGC, CCDC70, ZNF710, MMP16, MATN3, GRIK4, NTN3, LINC01565, KCNC2, TNP1, ZNF442, INO80D, SEMA4F, PRMT8,
SOX1, ARHGEF15, ABCB9, RPIA, QPRT, TACR1, SUSD4, SLC14A1, GPR45, UCP1, DOLK, NEUROG3, RBM17, CLPB, TSSK1B, C11orf21, KCNG2, CSPG4, CHRNE, SSTR4, ETV3, SCTR, FGF3, UGGT1, PLEKHA4,
UNC13B, CD244, ASPSCR1, TP53TG5, SCN9A, SUSD5, SSX3, ERMP1, GPR32, SUOX, LIMA1, FBXW10B, BLVRB, TEX28, CC2D2B, TNFRSF25, EMC6, GFOD3P, TSPAN32, TLX1, HBD, CAVIN2, SEMA7A, POGLUT1, POMT1,
CCNK, TAL1, H2BC14, CD46, REXO5, ADRB2, TNFSF18, TAOK2, PRAMEF11, TNFRSF13B, CRTAC1, APMAP, BCL7B, DKK4, RGS3, SRR, SORL1, PGC, POU3F4, KDM4D, SFTPD, FSTL4, PHAF1, NKX2-1, EPB42,
POLR2H, ZNF576, LFNG, TRO, PRLR, GDF11, SHB, CYP2A13, PDCD1, TM7SF3, FOXC2, LHX5, CER1, ANGPT4, RSPH6A, BCAT2, GPR50, NLGN3, ACAD10, KCNQ4, CDX4, ICOSLG, ANGPT1, OPA1, UXS1,
GALNT10, LIFR, SMARCA1, CASS4, SHH, ADGRG1, ADGRB1, FOSB, RBPJL, HOXA6, KANK3, UPK2, FAM110D, NR4A2, PVR, ETV2, PCYT1A, ALAS2, FN3K, TMED5, ABCA3, IL23A, DRAP1, BRSK2, ZDHHC18,
SLC9A3, PARM1, GPRC5D, SCGB1A1, CRYAA, CD177, SNX29, TNFSF15, ACHE, CLCNKB, NEU2, ZFHX2, ABCC6, TBX4, TTC39A, TP73, H1-5, VSX1, DIRAS3, FST, MEOX2, FGF5, ZNF702P, MAGED2, INSRR,
HSD17B10, CALML3, TSKS, EIF4G1, DNAAF8, H3-3B, IRX5, HPS1, TNFRSF10C, MYCN, RAC3, PTGS2, PRDM9, YES1, E2F4, RHAG, ZDHHC14, VIPR1, BPGM, SLC52A1, CNGB3, COL16A1, OTOR, MTSS2, RBM4,
IFITM1, CRYGA, GRM4, SLC16A3, LBX1, TIMELESS, GPR135, SMAD9, GPR37L1, GPR31, GJD2, H2AP, SEMA6B, CIT, CDH16, B3GAT3, S100A3, PRKN, YBX2, TFRC, ST3GAL2, MCCC1, HCRT, KAZALD1, HMGCL,
GFRA3, CCDC25, OMP, SCN4A, AMHR2, ITGB7, PCYOX1L, RAB21, PLCB2, UBXN4, AGER, SNPH, LASP1, TRAM2, ENTPD6, MTNR1B, AMELY, HHAT, SMPDL3B, KLF1, SCNN1D, TRH, SELE, WWC3, SCNN1B,
ARHGEF26, CEP70, FOXD3, MECOM, HNRNPUL2, KRT15, TNFRSF10B, CLCN2, RSPH14, NTN1, CISD1, LAPTM4B, NFIX, NENF, CDH15, PYGO1, TLX2, FSCN2, SCRT1, PPP1R2C, EXOSC1, GOT2, MBL1P, CA5A, MAL,
COLEC12, CRACDL, HAPLN2, TAAR5, CCNJ, CNOT2, ZP2, HSF4, DDO, COLGALT2, GRAP, F2RL2, CHRND, HIC1, COL9A1, CRYGD, PRPS1L1, A4GALT, KANSL3, GJA8, CDS2, LRPPRC, ZNF35, TECTA, LPAR6,
FOXH1, ADIPOR1, ASCL1, HTR6, GSC2, DRICH1, FOXK2, MLLT1, SEMA3D, CDIP1, KRT13, PCDHGC3, VWF, MPL, DRC11, SOX21, PCYT2, HEATR6, TPSD1, VPS11, LRRC36, IFI44, OR3A2, MAPK8IP1, ASCC2,
HES2, PSEN2, PROP1, MFN2, CXCR1, EEF1AKMT2, CD7, PLCH2, CYP2A6, SLC22A2, ABCG4, CDC7, MTOR, JMJD7, AKT2, PDE7B, APEX2, KMT2D, OXT, SAE1, P3H4, H1-2, NLGN1, AVP, PTCH2,
BTBD7, DCXR, ADRA1B, SHCBP1, MAP3K19, CABP2, EXTL1, ZNF460, ABO, ARG2, KCNMA1, H2AC13, TESPA1, GBX2, KLK3, FN3KRP, GLRX5, CLEC1A, PPP1R2, TBK1, OR7C1, ADRA2B, MEA1, SELENBP1, KCNH1,
GSTM3, AMBN, PIGQ, GBX1

Decreased expression (235):
GAS1, SLCO4A1, IL18, SIRPA, CEBPB, MYT1L, SEC61G, HAND2-AS1, NDUFB4, DAPK1, NPY1R, ARAP2, OLAH, NOP53, ASPN, SERPINI2, ARL14, CDH12, TM4SF4, RPS16, DDT, FGB, RPL13, LRIF1, TPD52L2,
MYO1E, TMEM50A, TMPRSS4, CAMK2N1, CALML4, TCN1, MAGI1, HEPH, NUP62CL, EIF3F, TUT7, NOL4, MYRF, ANKRD28, SS18L1, KCNN2, RACK1, COL1A1, ANXA10, TMEM11, ECM2, CLEC2D, RASA4, PNMA2, ZNF189,
HPGD, DMXL2, GLRX, BASP1, LMCD1, MYCBP, MFGE8, DLGAP2, THBS2, RPL28, ZKSCAN1, ATP5MC2, RASSF2, ADCY2, RPS8, NIPBL, PDE4DIP, MAEA, FN1, ANXA5, MC4R, RBM41, SLC75A1, FLNA, IRS1,
UCKL1, AKT3, OSBPL2, RIPOR2, CRISP1, CXCL12, ZNHIT1, NPY5R, RPL11, NFASC, CCDC30, FUT9, DYNC1I2, NT5C2, GREB1L, PARP6, SLCO2B1, TNFAIP8, SCN3B, CHIC2, RPL18, C2orf72, MDFIC, KIAA0930, FGF13,
RTL8C, APOB, MAFB, AADAC, RELN, TDRD7, CYP2C18, TAF4, MCM3, NR1H3, RPL19, TTYH1, RPS26, BICC1, KBTBD11, GRAMD1B, PDLIM5, FGA, TCF7L2, PLAGL1, ROPN1B, LY6H, GREM1, FAM193A, GDPD2,
PCNP, ZBED4, STMN2, WEE1, MRPL33, HIRA, CDO1, CYP3A5, AZIN1, ADAMTS5, FHL1, GRB14, INA, DCX, ANO1, NPY, EBNA1BP2, FH, ZKSCAN7, SERPINB5, COL4A6, DCLK1, RASL10A, GSTA3, KYNU,
EEF1B2, MXRA5, SLC43A1, ABCC9, TMEM156, SERPINA4, PLCH1, PLSCR4, TTC33, KHDRBS2, NCF2, PAWR, ALB, GID8, DCK, LSM14B, HIGD2A, ZNF557, GSTM5, MFSD6, YWHAH, ZFR, TRMT2B, XRCC4, PTPN18,
DSP, TGFBI, HLA-DRB1, POLR1HASP, RAB5A, MFAP5, SPATS2L, EEF1D, AGFG2, DNAJC22, OGG1, PXMP2, TTR, ABHD17B, GABRA5, HELZ, BRD1, OLR1, CCDC69, GLUD1, SDC3, TAGLN, MYB, DSE, ITGAM,
SERPINB9, EPS15, SEPTIN11, CD68, SPINT3, IRS2, LSP1, ARHGEF18, PRDX1, ADH6, PBX1, RPLP2, NOX3, ATG13, RIMBP2, AP1AR, UPF2, ANKRD17, GLUD2, NIT1, ACTR2, C1S, N4BP2L1, POU4F2, IL26,
DSG1, MS4A6A, PDE2A, ADAM8, CYP11B1, AK4, PPCS, ETNPPL, SMG1, PLA2G2D
